Gene list: CXCL6
Species: Homo sapiens
Database: Harmonizome dataset LINCS L1000 CMAP CRISPR Knockout Consensus Signatures
Description: chemokine (C-X-C motif) ligand 6.  (NCBI Entrez Gene Database, 6372)
Link: https://ncbi.nlm.nih.gov/gene/6372
Set type: gene perturbation
Association: gene-gene associations by differential expression of gene A following perturbation of gene B
Measurement: gene expression by L1000 assay

Increased expression (250):
HSPA1A, SPRED2, SPINK1, PLIN2, QPRT, SNAI2, FTH1, TNS3, MGLL, HSPB1, SRPX, CDKN1A, XPO7, AMIGO2, SLC20A1, LAMB1, TIMM17B, HMOX1, HSD17B2, MAF, IER5, ID1, SQSTM1, PLXND1, CTSD,
COCH, TUBB2B, CTSA, GNAS, CLTB, SEMA5A, PHLDA1, FABP1, MT1X, BRCA1, DNAJB2, DYNLL1, MFAP3L, MAP4K4, COL15A1, LAMP1, IGFBP5, ECM1, CCL21, HOMER1, ABCC4, NT5E, TIMM22, MXRA7, ID3,
DKK1, COL6A2, CYTL1, ISG15, NEAT1, RRAGD, GNG11, JMJD6, PEG10, POU2AF1, GADD45A, CRISPLD2, PPARG, COL6A3, MINK1, IGF2BP3, PMEL, PPP1R16B, TNFRSF10B, FCGBP, UPP1, KIF13B, ABCC3, PPP3CA, FAM50A,
ATP2B1, LIMS1, HSPH1, CHAC1, TFPI2, IGF1R, ST3GAL5, RBM47, RFTN1, ELF4, RASGRP3, WDR45, CLCN7, AACS, RAP2A, RAB29, ARHGEF7, ZMYND8, S100A11, RABEP2, MYH11, CDH17, MVP, PFKFB3, PLAAT3,
L1CAM, NOTCH2NLA, RCAN1, RHOF, WDR7, PLXNB2, PLXNA1, CYB5R1, MALT1, BRD4, S100A10, NAV2, PLEC, PRSS3, MIR22HG, ICAM2, USP22, MT1G, SGCE, MICALL2, UBR4, PDGFD, LCP1, RELB, DDIT3,
MPRIP, GARS1, ADAM8, MAFG, DDX42, PARP12, AKAP8L, TIPARP, TENT5A, HECTD3, ST3GAL1, AKR1B1, MT1H, HBZ, LY6E, IKBKE, MXD4, IL6R, KPNB1, THBS4, GNG5, RNF128, GLRX2, GBA1LP, OSBPL9,
TESC, SLC75A1, RGS16, COL4A2, LBH, CES3, MAN1C1, RELN, GNA11, HMGCS1, CYP1B1, TXLNA, PBLD, CD79A, TGFA, IRS2, ATP1B3, LRPAP1, SLC35D1, COPG1, SOX10, SH3TC1, TSPYL2, HMGCS2, CCND3,
SLC36A1, ZBTB16, PLOD3, CHST3, SLC3A2, SWAP70, SKIC2, DCT, CXCL12, FHIP2B, DNAJB1, SLC26A3, PTGDS, SHC1, MBNL2, STK10, SERPINE2, DUSP5, NOTCH1, ABHD2, FSCN1, ADGRF5, PHLDA2, CHFR, LGALS3,
PPDPF, FKBP11, NEFM, VPS37B, GGT1, HBQ1, NARS1, NCOR2, UBAP2, MXRA5, SLC35F2, VCL, TMEM158, FLNA, TPM1, COL9A3, GPR137B, MGAT4B, SOCS2, NPC1, CEACAM1, OBSL1, LMNA, FAXDC2, RPS27L,
CPT1A, HS2ST1, GAREM1, JUNB, WDR13, BAMBI, NID2, PRR13, ITGA3, CTH, GALNT10, LUM, ADGRG2, SFXN3, WDR26, SIK1, KLF2, CCNA1, CYBA, TAX1BP3, ASS1, RAB9A, TSPO, DNAJC2, PAEP

Decreased expression (250):
S100A9, S100A8, CSTA, CDCA4, ANXA3, MNDA, MMP10, SPON1, FCER1A, JPT2, S100A12, ARID4A, CA2, RHOA, DHRS3, COL4A5, GLUL, TACSTD2, WFDC2, HBB, CXCL1, MDFIC, COPS7A, KRT13, SDC2,
ANG, APEX1, CLDND1, RGCC, SCGB1A1, SCNN1A, S100A2, PAK1, IFITM3, KRT6A, DCK, TNFSF10, CCR2, NREP, PAN2, RAD23B, SHTN1, FZD6, GCA, CXADR, ANOS1, LTF, DAZAP2, LRIG1, NPR3,
ENPP4, PGD, TSPAN6, ELANE, HSD11B1, LGALS13, SPRR1B, COL4A6, PTHLH, CETN2, GSTA4, BIRC5, COMMD10, RSL24D1, ENO2, BMAL2, POLE2, SRSF1, GPR37, CLNS1A, RARRES1, NMU, TMEM230, IMPA2, MECOM,
GJA1, OXA1L, COG7, IL1RN, CD48, CEACAM8, EXOC5, MS4A6A, NHERF1, KRT6B, ZSCAN31, KIF20A, NTS, ALDH3A1, SERPINB9, CRABP2, PBX1, SERPINB3, LPAR6, HAUS4, LAMP3, RETREG1, FAIM, MYO5C, CCNA2,
IGFBP2, CASP1, ALDH7A1, MUC4, ARL3, ELP1, GASK1B, SUB1, SLC15A2, ASH2L, PSMD10, ACKR3, CPVL, RNASE6, RCN2, CHI3L1, ALDH3A2, PPL, CNPY3, TMEM14A, CCNB1IP1, CFHR2, KHDRBS3, PFDN5, MAP7,
MS4A3, KLK6, PRTN3, TMX1, RPS5, TRAM1, TIA1, EFEMP1, TMOD3, TMSB15A, SPRR1A, PRKAG1, MNAT1, TAF9B, RNF167, PHB2, ARPC5, LYZ, CDS1, CD34, LCN2, CLEC5A, NUDT21, FBXL5, LTA4H,
WNT5A, PCLAF, EMP2, IFITM2, CES1, B3GNT1, KLK8, CALML3, SELENOP, GMPR2, FCN1, SEPTIN10, IFT57, NCF2, NEBL, ZMYND11, PIGB, SOX11, ALDH1A1, GNAQ, TMEM47, HP, ACYP1, KRT5, PRDX2,
DLGAP5, GTPBP8, CLEC4A, NMD3, USP18, C1QBP, GABRP, FOXC1, FHL1, FXYD3, AOX1, RHOH, ZNF277, RBM3, RNASE1, B3GNT2, SRGN, UNC13B, ENPP2, PSTPIP2, CD302, HSD17B6, MARCHF7, PLAT, B3GALNT1,
FIS1, LY6D, OIP5, PEX2, FGL2, PLPBP, TRMT5, SPRR3, GPC4, THAP12, ANP32A, CARHSP1, CAND1, S100A14, EIF3M, DSG3, GSAP, RNF146, NCAPD2, MSRB1, GLIPR1, TSPAN1, DNTT, LGR5, SPA17,
KLHL23, DEFA4, ILF2, STON1, SULF1, ZNF204P, TPM4, PGC, FMO3, ACAT2, SDHAF3, ADORA2B, IL15, ADH7, TMPRSS11D, RMND1, BPI, ASF1A, RGS10, FUT1, ALDOC, GTF2A2, ATG5, CPB1, TUBA1A
